Organism: Homo sapiens
Source: Harmonizome dataset LINCS L1000 CMAP CRISPR Knockout Consensus Signatures
Set type: gene perturbation
Association: gene-gene associations by differential expression of gene A following perturbation of gene B
Measurement: gene expression by L1000 assay

Increased expression (249):
XIC, SPRED2, ATP6V1D, METRN, SMC1A, FIS1, FABP7, HILPDA, PHLDA1, EIF5A, CDC20, CRABP1, ALCAM, CXCL12, BEX1, ANXA6, CA2, ZDHHC6, ABLIM1, SPRY2, PADI2, AREG, ERAP2, EIF2S3, RHOB,
MT1E, PDIA3, IFIT1, ISG15, PNMA2, SLC4A4, SELL, RCAN1, AKAP12, CD200, DKK1, ARID4A, KCNJ16, KRT18, GYPC, PRKCQ, IL13RA2, SNX11, ALDH5A1, SLC5A6, RRAGD, CST7, HPGD, RAD23B, MDK,
ERLIN2, OCRL, TRIP6, ENPP2, CLIC3, PAPSS2, PAK1, PRPF4, NLRP2, PEG3, CHP1, EDN3, LMNB1, HSDL2, GATM, CNTNAP2, NPIPB3, ADD3, CCNG1, NRN1, ACSL5, DNAJA3, GTF2H2B, IFITM1, GPR183,
MRPS33, ACE2, GALNT12, RGS4, LAMP3, HBB, YIPF6, TOX, SPINK2, GLIPR1, IFI6, BCL2A1, SLC25A15, NPM1, LMO2, MYBL1, NES, GINS2, PRODH, HSPD1, SALL1, PLPBP, TOMM20, IMPDH2, BMP7,
CHMP2A, ACAA2, GNAQ, TARP, CEP15, AAGAB, CRIP1, TMT1A, ENPEP, ACOX2, BAMBI, LDB2, MCTS1, TCEA1, ANXA1, CTSK, OLFML3, ABHD6, GATD3, SLC26A3, WSB2, ITGB3, ATP5PD, TPBG, SPRR3,
AUTS2, COX15, AOC1, SULT1B1, BST2, ABCG2, ME2, BEX3, MAGT1, IGFBP4, ECM1, KLK6, CD52, GPR37, JPT2, BCL11A, IFIT3, SLC7A5, SYK, TMEM268, ZBTB20, CFI, C1orf54, SIRT3, GALNT10,
PPBP, AP1S2, GOLGA7, IFI27, RASSF2, STOM, RAB11FIP1, SFRP1, RBM34, TAGLN2, GSTZ1, TOR1A, ALDH7A1, SET, HLA-A, IL1R2, GAP43, ACTB, PLP1, APLP1, COX7B, ATP6V1G1, CHST11, P2RY14, ASS1,
ALDH1A2, ATP6V1H, AASS, DLST, ARPC1A, AP2B1, SLC75A1, CAPRIN1, TRMT2B, NDFIP1, ADIRF, MXI1, RNASE1, DNASE1L3, PEBP1, ABCA8, KCNJ15, ACP5, TNIK, IARS1, OPHN1, RPL36, GALNT11, HLA-B, LY9,
IL2RG, DIAPH2, HSPA8, LY6H, EIF4B, HAPLN1, CHEK2, CTSW, CDK18, JUND, MRPL19, CDC14B, HMOX2, SP110, L1TD1, PLGRKT, TPST2, PDE4B, CNIH1, STK17A, IFITM2, GSPT2, CARHSP1, CPVL, TAL1,
HSBP1, CITED2, TRAF4, SCGB2A1, MDFIC, RBMX, BIN1, EIF4EBP2, EIF2S1, ICAM3, CCL22, MYO1C, MALL, CD83, CAPNS1, AK4, TRIB2, BATF3, SCD, AP1S1, HMGN1, SHOC2, PDAP1, PLIN2

Decreased expression (248):
RPS4Y1, KDM5D, S100A8, HS2ST1, EIF1AY, KRT14, WDR7, AKR1C2, S100A9, CYP1B1, LTF, KRT15, ALOX5, TACSTD2, DDX3Y, SERPINB5, LAMB3, DSP, RIN2, BASP1, PMP22, EFNA1, PERP, CD55, PCP4,
S100A2, GAPDH, AKR1C1, KRT7, AEBP1, FBLN1, GAS1, SOX9, APOD, JAG1, CSTA, KRT17, NBPF10, NXN, MMP7, PDZRN3, CD14, LCN2, SKIC2, CD163, RAI2, ELF3, GNA11, PPP3CA, HSPA1A,
RGCC, NDRG1, CP, COL15A1, DCN, TIMP3, MMP1, LTBP2, EVI5, VTCN1, YBX3, KRT23, AHNAK2, SLIT2, SYNGR3, LYZ, CHKB, AGR2, GATA2, TES, SLC44A4, BMI1, NRCAM, CCN3, MAFB,
SLPI, COCH, CYTH1, SERPINF1, NKX3-1, EGFL6, PLCB1, MYO6, ALDH1A1, CTSH, PLXNC1, TCN1, KLK3, USP9Y, OSBPL10, BAD, IRAK1, STK26, MAOA, CXADR, COL16A1, SYNE3, MBD2, LGR4, KIAA0930,
CAMKK2, PLTP, TGFBR3, KRT5, GABRP, PLXNB2, CRY1, WTAP, TIMP4, PDE10A, IGFBP1, PKP1, KLC1, TM4SF1, COL7A1, TCIM, INHBA, CLDN1, DNAJB2, TUFT1, PHF10, INPP5A, DCLK1, KCNN2, GPX2,
EML3, GGA1, PYGL, ANKRD17, DNAJC12, PIEZO1, MSMB, CROCCP2, MEIS2, F13A1, HEBP2, UPK1B, OSBPL3, ITGA6, DYNC2H1, SNAI2, AKR1C3, GABRE, PPL, CCL18, SNRNP70, KIF13B, CCL19, CXCL1, TPSAB1,
KLK2, PDGFRL, NEDD9, FOXD1, KRT16, SETBP1, LAMA5, FAM114A1, COMT, SPSB3, MICALL1, ABCF1, KIF5B, DOCK4, PLBD1, TOX3, CD9, SCARB1, MICALL2, NEFH, DES, IGF2R, SUSD6, C1QB, KCND3,
NNMT, EHBP1, AGTR1, CD320, BTG1, OSR2, AQP3, SOSTDC1, DSC2, MMP10, NUPR1, ST6GALNAC5, NPHP4, GMDS, COL4A5, AKR1B1, COMMD3, CMAHP, LCP1, TGFB1I1, SLC38A6, PLXNA1, LOXL1, MFAP5, NINL,
MLF1, TSPAN12, IRF6, GADD45A, MXRA5, SERPINB2, KLK11, MEIS1, CHD3, LRRC8B, LUM, CXXC1, PAN2, RTN1, FAM13A, VSIG4, AHR, MAP7, IFT57, FLOT1, FCGR2B, ME1, CFB, ZNF185, DPP4,
AKT1, FN1, TUBA4A, KAZN, NAXD, FARP1, IRS1, CLK2, MACROH2A1, LPAR6, DEGS1, PLA2G4A, DACH1, SF3B2, ARHGEF10L, HES1, LAMB2, LIMCH1, TNS3, NEAT1, TAGLN, SMAD7, BICC1

Set: RAB7A
RAB7A, member RAS oncogene family. RAB family members are small, RAS-related GTP-binding proteins that are important regulators of vesicular transport. Each RAB protein targets multiple proteins that act in exocytic / endocytic pathways. This gene encodes a RAB family member that regulates vesicle traffic in the late endosomes and also from late endosomes to lysosomes. This encoded protein is also involved in the cellular vacuolation of the VacA cytotoxin of Helicobacter pylori. Mutations at highly conserved amino acid residues in this gene have caused some forms of Charcot-Marie-Tooth (CMT) type 2 neuropathies. [provided by RefSeq, Jul 2008] (NCBI Entrez Gene Database, 7879)
Link: https://ncbi.nlm.nih.gov/gene/7879
